Set: Ethosuximide-1200 mg/kg in Water-Rat-Brain-3d
Species: Rattus norvegicus
Database: Enrichr library DrugMatrix
Set type: genes differentially expressed in rat or human cells and tissues after a compound
Resource: https://ntp.niehs.nih.gov/drugmatrix/

Up-regulated or higher (267):
Purg, Wsb2, Scn1b, Rdh14, RGD1561181, Ppp4r3a, Snrpel1, Cnksr2, Cbx6, Astn1, Macroh2a1, Atp5mc3, Tmem65, Mbp, Hprt1, Tmem178a, Shank3, Slc6a1, Brpf1, Son, Sparc, Lsm14a, Rps8, Slpi, Rab6a,
Bach1, Dock9, Pts, Bex3, Sbk1, Dennd5a, Trappc13, Fez1, Usp33, Fbxw11, Tmem50a, Rere, Msl2, Smg1, Synj1, Lhfpl6, Eif5b-ps1, Pklr, Srsf11, Grin2c, Abcc1, Smad5, Timm10, Gsta2, Cops2,
R3hdm1, Il16, Uqcrh, Rnf112, Bltp1, Nlgn2, Dpf1, Trim35, Notch2, Nnat, Fkbp5, Aldoc, Id2, Dab2ip, Ppfia4, Selenow, Atp5mf, Neurod1, Stmn2, Prdx2, Pcyt1a, Strn4, Slc12a2, Vamp1, Zfp638,
Nrep, Stt3b, Pfdn1, Calm3, Marchf6, Maob, Med17, Nedd4, Trak1, Tnks2, Dgkg, Col4a1, Btbd3, Herc3, Elmod1, Banf1, Akt1, Myh9, Nptxr, Faap24, Mast3, Cbln1, Calm2, Zcchc7, Rapgef4,
Ube2b, Cadps2, Bsn, Mtus1, Arl6ip5, Kcnt1, Sms, Src, Cox5a, Dusp2, Ipo4, Timp4, Tmod1, Gnao1, Pdk2, Zfp180, Mxd4, Reln, Dusp7, Atp5po, Adora3, Ghdc, Dapk1, Zwint, Tspan9,
Gldc, Ptcd3, Pan3, Chst10, Irf2bpl, Prrt1, Calb1, Tcf4, Cd63, Rap1gap, Ccdc136, Phpt1, Ncoa1, Csrp1, Slu7, Rims1, Ywhae, Brk1, Hectd1, Trim2, Cfl1, Nisch, Efr3a, Ttyh3, Dbndd2,
Zmiz2, C17h6orf62-ps1, Sptbn1, Wdr13, Rtn1, Med1, Mrps5, Katnbl1, Spop, Nme2, LOC690109, Scn3b, Atp6ap2, Micos10, Sf3b3, Fam107a, Gdi2, Mgat3, Popdc2, Kmt2c, Fam237a, Sorbs1, Asic3, Ewsr1, Tpd52l1,
Rab3a, Pgam1, Git1, Pip5k1c, Itm2c, Rai14, Tmem59l, Klhl7, Ndufa5, Baat, Elavl3, Hmga2, Hipk1, Atp9b, Arhgap21, Igfbp5, Itga7, Eif4a1, Sptbn2, Rps17, Map3k12, Mfn2, Camk2b, Hnrnpm, Miga2,
Atp1a3, Tsen34, Araf, Ppfibp1, Serbp1, Nop10, Serpini1, Vsnl1, Fth1, Foxa3, Col9a2, Ankrd13c, Ndufb8, Ece1, Vps51, Tuba1b, Dusp3, Hrg, Rack1, Gabbr1, Hpcal1, Hand1, Pecr, Abhd8, Tpt1,
Ankrd46, Mt3, Rmnd5a, Sert1, Zfp330, Perp, Secisbp2l, Capn15, Kif2a, Wbp2, Etnk1, Ptgds, Inpp5a, Syt4, Phb2, Tob2, Chd7, Kifap3, Hnrnpk, Exosc4, Cops4, Ntmt1, Coq3, Sdhd, C19h1orf198,
Map1a, Mag, Atp5mc2, Rbm10, Glod5, Pabir1, Rrp7a, Sars1, Epb41l1, Chgb, Camta2, Ank2, Septin4, Agpat4, Slc12a5, Selenom, Galnt16

Down-regulated or lower (333):
Acsl3, Acta2, Acvr2b, Adam15, Adcy3, Adra1b, Agrn, Ahdc1, Akr1a1, Alas1, Alcam, Amfr, Anapc11, Ankmy2, Anp32e, Ap2m1, Apoe, Arpc1a, Arpp21, Atp1b1, Atp2b1, Atp5f1a, Atp5mc1, Atp6v0b, Atp6v0e2,
Atp6v1c1, Atrnl1, Bag6, Bcas2, Bhlhe41, Bnip3l, Brd2, Bri3, Bsg, C18h18orf32, C1qbp, C20h6orf136, Cacna2d1, Cacnb3, Camk2n1, Carhsp1, Cavin3, Cbln2, Ccng1, Ccni, Cd99l2, Cdc42, Cdc50a, Cdipt, Chmp5,
Chtopl1, Cldn11, Clu, Cnot10, Cnot8, Cnp, Coa5, Copb2, Coprs, Cops9, Coq9, Coro7, Cox14, Cox17, Cox7a2l, Cplx2, Crym, Csde1, Csnk1d, Ctbp1, Ctsf, Cx3cl1, Cxxc5, Cyp51, Dalrd3,
Dctn5, Ddi2, Ddn, Ddx27, Degs1, Derl1, Dkk3, Dlgap4, Dus1l, Dync1i1, Dynll1, Eef2, Eif3h, Fabp7, Fads1, Faim2, Farsb, Fbxo11, Fcf1, Fkbp1a, G3bp2, Gadd45gip1, Gap43, Gars1, Gda,
Gnb1, Gnptg, Gpc1, Gpm6b, Grin1, Grm3, Gstm5, Gstp1, Habp4, Hadh, Hbs1l, Hk1, Hmgcs1, Hpca, Hspa8, Hspb6, Htra1, Ibsp, Immt, Ip6k1, Ipo13, Irak1, Isyna1, Itih3, Kat5,
Kcnb1, Kctd1, Kgd4, Kifbp, Klc1, Klc2, Lamp1, Ldha, Ldhal1, Lmbrd1, LOC685548, Lrp1, Ly6g6c, Lzts2, Macir, Maf1, Mal2, Manbal, Map1b, Map2k1, Map2k5, Marcks, Marcksl1, Mbtps1, Med10,
Meg3, Mfge8, Mgat4b, Mpc1, Mrps25, Mrps35, Mrps7, Msmo1, Mvd, Mvk, Nap1l4, Ncdn, Ndfip1, Ndrg4, Ndufa10l1, Ndufb5, Necap1, Negr1, Nell2, Nipsnap1, Nit1, Nme1, Npc2, Nrsn1, Nsf,
Nsmf, Nudt16, Nudt16l1, Nudt3, Nudt4, Oxr1, Pacsin2, Park7, Pcbp1, Pccb, Pcp4l1, Pde10a, Pef1, Penk, Pfkm, Pgrmc1, Phldb1, Pitpna, Pkig, Pla1a, Plekha1, Plekhb1, Plk2, Plpp3, PMF31,
Pmvk, Ppa1, Ppp1ca, Ppp1r12c, Ppp1r1b, Ppp2ca, Ppp2cb, Ppp3ca, Ppp3r1, Prdx1, Prph, Prr14l, Psat1, Psma1, Psma4, Psmb3, Psmb7, Psmd13, Psmd2, Psmd3, Psmd6, Plp1, Ptn, Puf60, Rab11b,
Ramp1, Rasl10b, Rbbp7, Retsat, RGD1563521, RGD1565157, Rgs4, Rhog, Rita1, Rnd2, Rock2, Rpl12, Rpl21, Rpl23, Rpl32, Rpl39, Rpl6, Rps11, Rps19, Rps20, Rps6, Rraga, Rras2, Rtl8a, S100a13,
S100a16, S100b, Sae1, Samm50, Sar1b, Sc5d, Sccpdh, Scd2, Scg3, Scoc, Scp2, Sdcbp, Sdhb, Selenof, Selenop, Serp1, Setd5, Sft2d1, Sfxn5, Slc17a7, Slc25a33, Slc25a36, Slc25a4, Slc4a4, Smap2,
Smim48, Snn, Snw1, Sorbs2, Sparcl1, Spcs3, Spetex2gl1, Srp68, Srsf5, Sst, St3gal5, St6galnac3, Stau1, Stmn1, Stmn3, Dst, Sumo3, Syngr3, Syt5, Sytl2, Tac1, Tacr1, Taldo1, Tbca, Tceal9,
Thoc5, Tle5, Tmem147, Tmem222, Tmem256, Tmem51, Tmem80, Tnfsf12, Tollip, Tomm22, Tppp3, Trappc2, Trappc2l, Trappc5, Tsc2, Tsc22d1, Tspan3, Tubb4b, Tubb5, Txndc15, Tyro3, Ubl3, Ubqln1, Uqcc2, Uqcrc2,
Use1, Usp5, Vdac2, Wdr1, Wdr12, Ypel3, Ywhag, Ywhah
